Organism: Homo sapiens
Source: Harmonizome dataset CM4AI KOLF21J CRISPRi Gene Perturbation Atlas
Set type: gene perturbation
Association: gene-gene perturbation associations by differential expression of gene A following perturbation of gene B
Measurement: gene expression by RNA-seq

Increased expression (239):
MDGA1, FAM161B, RD3, C19orf67, TMEM31, TIMD4, NT5DC4, ADGRG3, CHIT1, AZGP1, DNAI2, CGB7, MGARP, TPPP, LRTM3, KISS1, BMP3, TMPRSS13, ZBTB16, CST11, TMEM225, SELPLG, SLC6A2, SLC5A2, CSRP3,
SCN10A, RNF17, IRF5, MAGEB1, PCDHB13, FOXD2, RAB44, IMPG1, FPR1, TSSK4, SIX2, HLX, ZNF503, MS4A4A, GABRA6, SHCBP1L, C11orf87, SPRR1B, ATF7, CLEC5A, F9, MEIKIN, TRIM42, ASB12, PAX4,
HBA1, SCN2B, IL22RA1, SPINK4, PPBP, TMEM71, TRIM15, CRB1, BLZF1, GJA10, NPIPA8, LOC124900192, VSIR, MT3, PTH1R, MCHR1, GPR35, PNLIPRP1, MYH8, MYH4, ACER1, SPI1, DERPC, DEPP1, LORICRIN,
SPMAP1, FAM90A11, EPCIP, C8orf90, SMIM45, SMIM43, OR52P1, H2BW1, DIPK1C, CPLANE2, SPRR2A, C9orf43, LRRC71, FRK, SRP9, C9, MS4A13, S100G, PRR18, LECT2, IL5, ULBP2, ZAR1L, GPR85, NPIPB8,
OR6F1, SLC1A7, C1QTNF9B, SMPX, IGSF22, SRPK3, LY6H, DYNLRB2, SDR16C5, PRG4, GOLGA6L4, CARNS1, IL21R, WFDC9, SCT, ADAM2, LAIR1, APOC4, MAMLD1, MAB21L3, POU2AF1, CRTAC1, CCL27, ALDH3B2, CELA2B,
ZMYND10, ZMYND12, CPO, SMIM22, MCIDAS, TIGIT, MYF5, EMP1, MUCL1, TAT, CSF1R, ETV3L, WNT2, CLEC18B, TRIML1, GOLGA8M, GOLGA8Q, RIIAD1, CCDC170, GDPD3, TPPP3, ISL1, TEKT5, PPP1R14D, SLC22A24,
KLK15, EGR2, KLK7, SLCO2B1, TF, MSMB, PASD1, MYL4, TNFSF9, STEAP4, FGF6, PRSS22, RNASE6, IFNE, CEACAM20, OR14A2, METTL21C, PRCD, ANKRD30B, CFH, NRGN, OR6B1, SPACA4, AVP, POTED,
LGALS4, PTGS1, DMRTC1, FCAR, GLT6D1, GPBAR1, WFDC10A, GREP1, PSMA4, H2BC26, FGD5, BAHCC1, ASMTL, OTUD7B, DMPK, PHF7, HAUS3, NAP1L1, TMEM125, IMPDH1, MT2A, RBP1, SH3BP2, ARHGEF7, RAB3GAP1,
EBF4, ABCA13, GC, AATF, MT1M, NGEF, LDHA, BRD4, GABPA, PXT1, BMP8B, TYW2, SORBS2, ANO1, TRAK1, ZNF880, SOCS5, SMAD3, NAT1, ZNF816, UNC79, CREB3, ZNF823, SRSF6, RPRD1B,
TRMT9B, TATDN3, CLCN5, PRDX5, LOC124904942, E2F4, NPM2, STAT5A, RDM1, TMEM138, SEZ6L2, NFU1, TIPE3, RANBP3

Decreased expression (98):
- FUT4 (fucosyltransferase 4)
- PCDHB4 (protocadherin beta 4)
- SLCO1B1 (solute carrier organic anion transporter family member 1B1)
- MAPK15 (mitogen-activated protein kinase 15)
- CNGB3 (cyclic nucleotide gated channel subunit beta 3)
- TEKT3 (tektin 3)
- CYP2C19 (cytochrome P450 family 2 subfamily C member 19)
- CES4A (carboxylesterase 4A)
- DEFB131B (defensin beta 131B)
- CPZ (carboxypeptidase Z)
- DNAI7 (dynein axonemal intermediate chain 7)
- SAYSD1 (SAYSVFN motif domain containing 1)
- CPLX1 (complexin 1)
- H1-6 (H1.6 linker histone, cluster member)
- CNTN2 (contactin 2)
- GFAP (glial fibrillary acidic protein)
- NOCT (nocturnin)
- TNFSF11 (TNF superfamily member 11)
- SLC25A21 (solute carrier family 25 member 21)
- IL17D (interleukin 17D)
- VCX3B (variable charge X-linked 3B)
- BTNL8 (butyrophilin like 8)
- ALOX15 (arachidonate 15-lipoxygenase)
- TNFRSF18 (TNF receptor superfamily member 18)
- CCDC196 (coiled-coil domain containing 196)
- AMBP (alpha-1-microglobulin/bikunin precursor)
- SLC38A3 (solute carrier family 38 member 3)
- MTMR1 (myotubularin related protein 1)
- RAD9B (RAD9 checkpoint clamp component B)
- TMEM200B (transmembrane protein 200B)
- SEZ6L (seizure related 6 homolog like)
- TMIE (transmembrane inner ear)
- PFKP (phosphofructokinase, platelet)
- MRAP (melanocortin 2 receptor accessory protein)
- TMEM229B (transmembrane protein 229B)
- FCGBP (Fc gamma binding protein)
- COL26A1 (collagen type XXVI alpha 1 chain)
- KRABD4 (KRAB domain containing 4)
- FKBP11 (FKBP prolyl isomerase 11)
- KANK4 (KN motif and ankyrin repeat domains 4)
- SCD (stearoyl-CoA desaturase)
- HEYL (hes related family bHLH transcription factor with YRPW motif like)
- THRAP3 (thyroid hormone receptor associated protein 3)
- SPMIP2 (sperm microtubule inner protein 2)
- PROKR2 (prokineticin receptor 2)
- PUS10 (pseudouridine synthase 10)
- BAZ2A (bromodomain adjacent to zinc finger domain 2A)
- TRABD2A (TraB domain containing 2A)
- CLSTN1 (calsyntenin 1)
- BTN3A3 (butyrophilin subfamily 3 member A3)
- LGALS7B (galectin 7B)
- MRPS34 (mitochondrial ribosomal protein S34)
- SMPDL3B (sphingomyelin phosphodiesterase acid like 3B)
- AKAP12 (A-kinase anchoring protein 12)
- SNX4 (sorting nexin 4)
- MTMR14 (myotubularin related protein 14)
- PCDHA5 (protocadherin alpha 5)
- GSTM4 (glutathione S-transferase mu 4)
- ADGRE2 (adhesion G protein-coupled receptor E2)
- DMWD (DM1 locus, WD repeat containing)
- TMEM62 (transmembrane protein 62)
- EPB41L1 (erythrocyte membrane protein band 4.1 like 1)
- ARID1B (AT-rich interaction domain 1B)
- USP31 (ubiquitin specific peptidase 31)
- RGS7 (regulator of G protein signaling 7)
- ENKUR (enkurin, TRPC channel interacting protein)
- LTA4H (leukotriene A4 hydrolase)
- ADD1 (adducin 1)
- PRICKLE1 (prickle planar cell polarity protein 1)
- GLYR1 (glyoxylate reductase 1 homolog)
- INSL6 (insulin like 6)
- FRAS1 (Fraser extracellular matrix complex subunit 1)
- KIAA0825 (KIAA0825)
- PGGHG (protein-glucosylgalactosylhydroxylysine glucosidase)
- FER1L5 (fer-1 like family member 5)
- CYP4Z1 (cytochrome P450 family 4 subfamily Z member 1)
- TMEM132D (transmembrane protein 132D)
- VSTM2L (V-set and transmembrane domain containing 2 like)
- GET4 (guided entry of tail-anchored proteins factor 4)
- SCIN (scinderin)
- ANKRD23 (ankyrin repeat domain 23)
- SDC4 (syndecan 4)
- LIMD2 (LIM domain containing 2)
- NT5DC1 (5'-nucleotidase domain containing 1)
- ALDH1A3 (aldehyde dehydrogenase 1 family member A3)
- DPPA5 (developmental pluripotency associated 5)
- PTPN11 (protein tyrosine phosphatase non-receptor type 11)
- USE1 (unconventional SNARE in the ER 1)
- PLEKHG1 (pleckstrin homology and RhoGEF domain containing G1)
- TAF3 (TATA-box binding protein associated factor 3)
- ANXA6 (annexin A6)
- OLFM3 (olfactomedin 3)
- ADAMTS14 (ADAM metallopeptidase with thrombospondin type 1 motif 14)
- HPS3 (HPS3 biogenesis of lysosomal organelles complex 2 subunit 1)
- GYS1 (glycogen synthase 1)
- SOX15 (SRY-box transcription factor 15)
- NUP54 (nucleoporin 54)
- PTPMT1 (protein tyrosine phosphatase mitochondrial 1)

Gene set: PCGF2
polycomb group ring finger 2. The protein encoded by this gene contains a RING finger motif and is similar to the polycomb group (PcG) gene products. PcG gene products form complexes via protein-protein interaction and maintain the transcription repression of genes involved in embryogenesis, cell cycles, and tumorigenesis. This protein was shown to act as a negative regulator of transcription and has tumor suppressor activity. The expression of this gene was detected in various tumor cells, but is limited in neural organs in normal tissues. Knockout studies in mice suggested that this protein may negatively regulate the expression of different cytokines, chemokines, and chemokine receptors, and thus plays an important role in lymphocyte differentiation and migration, as well as in immune responses. [provided by RefSeq, Jul 2008] (NCBI Entrez Gene Database, 7703)
